Organism: Homo sapiens
Source: Harmonizome dataset LINCS L1000 CMAP CRISPR Knockout Consensus Signatures
Set type: gene perturbation
Association: gene-gene associations by differential expression of gene A following perturbation of gene B
Measurement: gene expression by L1000 assay

Increased expression (250):
KRT14, SCGB2A1, NT5E, TIMM22, SCGB1D2, SCGB2A2, LSM5, HTRA1, ASS1, INHBA, HS2ST1, KLK5, MMP9, PROM1, THBS2, PCK1, IPO13, GSTM3, RPS4Y1, CA2, CXCL14, MAP7, CTSD, HERPUD1, AZGP1,
DEFB1, KRT23, KLF6, SPRED2, CLDN3, RFTN1, FTH1, CA12, MT1HL1, SLC1A1, MT1G, LGALS4, ESR1, SEL1L3, SWAP70, DPP4, GOT1, VNN1, JUP, RETREG1, WDR7, SLC26A2, CDH1, EMX2, EFHD1,
FABP1, EFNA1, UCHL3, NOTCH1, MT1H, DSP, COMP, TUBA4A, RAP1GAP2, NPTX2, MFAP3L, TFPI2, GADD45A, VTCN1, PELI1, MT1F, POLR2D, SLC3A1, ADIRF, HSD11B2, CXADR, EIF1AY, GNG5, NNMT, MRPS16,
HMOX1, CNIH4, F2RL1, SLC39A8, CYP27B1, TXN, RAPGEF5, ADK, MT1E, PDCD4, CRK, ALDH8A1, LEFTY1, NVL, SGCE, FST, MPC1, GAS6, ARHGEF10, MS4A12, RASGRP3, DDAH2, LCP1, PEG10, SATB2,
PECR, AQP8, CD200, ACAA2, SLC20A1, RRAS2, MT1X, EAF2, PERP, PRRG1, PLAAT3, GOLT1B, ZG16, HAL, PTK2B, IGFBP5, NAT2, ENPP1, PPP1R16B, SLPI, KCNK5, EGR3, PLS3, TTC39A, SCRG1,
RALA, TCL1A, CEACAM1, SCNN1A, LRRC15, SFRP4, NOX1, LDHA, MT1M, PTK2, SUGCT, COL3A1, CPM, CCND2, ATP5F1E, TSPAN12, FXYD2, LIMS1, GCLM, SLC38A2, CD52, AAMDC, DNAJC12, AREG, NEFM,
SLC26A3, ARSL, TMEM41B, OSBPL3, ACAT2, BBLN, CTNND1, HSPA1A, SPINK2, SDC4, MRPL18, ELOC, RIDA, CXCL2, RUBCNL, SGK1, KRT15, KLK10, CXCL8, BPHL, DEGS1, BTG1, POLR2I, ZNF415, ID3,
CD55, BBOX1, NHS, RPS27L, LCMT1, ABCD3, XPO7, MZB1, POLR2L, PRKAR2B, ATP6V1A, RAB25, CKS2, CNPY3, CTBS, CRP, GCG, KCNJ15, ANPEP, GLS2, KLK7, RNF5, EVI5, THY1, DDX3Y,
COLEC11, GBA3, CDKN1A, TEX30, ARG1, AGPAT5, ACOT13, KIF1A, BMAL1, HACD2, CRYAB, EDN1, SYT17, UGT2B17, SLC22A1, MUC1, DEF8, ACAN, BLNK, PTPN3, MPC2, ATF3, KHDRBS3, NEU1, PTS,
KLK1, CSNK2B, HPRT1, GAS2, SDC1, GBE1, MUC2, COL2A1, ABCB1, RGCC, CLEC11A, GPR37, NRIP3, VPREB3, GUK1, SPRY4, MBD2, DNAJB9, SGPP1, FAM162A, SEH1L, OSER1, YES1, GLO1, VPS4B

Decreased expression (250):
S100P, SRC, BMP4, FIS1, ALDH3A1, PBX1, XIC, GRIA2, PLTP, COL4A5, AGR2, TNFSF10, COPS7A, RHOBTB3, SPRR3, TNFAIP2, NACC2, TGM2, CNTN1, KRT13, MSMB, MEIS2, ENO2, MYO5C, LGALS3BP,
LTF, SLC6A8, ANOS1, STXBP2, NTS, VWF, PTCH1, HSPB8, SCD5, FBLN1, ALDH1A1, TPM2, GALNT7, GOLGA8A, PSCA, FHL1, DES, CST3, LMOD1, SLC7A7, CSGALNACT1, ROBO1, CFD, PNISR, MPPED2,
SRSF1, CADPS2, PLCB1, LY6D, LUC7L3, PGC, NIBAN1, IKBKE, MN1, FGF13, CLIC3, MYBPC1, ACACA, NHERF1, RERE, ECHDC2, FBXO11, SOX11, TCTA, TCN1, CAV1, S100A12, CHRDL1, CHN1, C1R,
GZMA, NTRK2, CSTA, PRDX2, CTSW, DAPK1, RRAGA, TCEAL2, CDC42EP4, MFAP4, LGALS13, MLEC, PRF1, PAN2, DST, TNIK, GPRC5A, BHLHE41, PHC1, ENTPD1, NDNF, COL21A1, OPHN1, ANXA3, GPC3,
STON1, AKR1B10, EIF5A, SCGB1A1, CSRP2, WWOX, SULT1C2, IFI16, PIP4K2A, VLDLR, PHLDA1, PLBD1, NLRP2, IGF2BP3, UPF3B, LRIG1, CPVL, RRM2, AKAP12, ACKR3, ALDH1A3, KIT, WFDC2, KANK2, ADAT1,
PADI3, NR2F1, GPATCH8, TLE4, KYNU, FOXF1, TMPRSS11E, ARGLU1, PMP22, SMC1A, DAAM2, SYNM, ACP3, TFF1, FOXF2, ACTC1, TRRAP, EGFL6, NCAM1, TTN, CDK5RAP3, MTMR11, CETN2, NPC1, REG3A,
WNT5A, LGR5, C1S, LRP1, SFRP1, SUB1, PRKCA, C1QA, TBX3, TCIM, DIO2, BAG2, PIR, IL2RB, VPS45, MEIS1, MNDA, TARP, RHOB, COL4A6, MS4A6A, CDH3, BST2, IFT81, NCOA1,
STC1, HNRNPH1, SIDT1, C1QB, MAN1C1, TRIM16, ATP1A2, SYT1, EFEMP1, TLK2, DRC9, MLPH, SELL, CNN1, ANXA10, PITX1, SMARCA2, SOX13, ADAM22, QKI, NCOA4, GPM6B, CD302, GPRC5B, SLC24A3,
ANKMY2, CASC3, BMI1, ANXA5, PRKCB, NKG7, SAMHD1, OBSL1, LDB3, HNRNPA1, EXOC7, SERPINB3, GIMAP4, KAT2B, CEACAM6, IRS2, TNS3, TCF12, GPD1L, MSL1, NELL2, MUC5AC, DKK1, ZHX2, FOXE1,
DHRS3, CPD, HNRNPR, S100A11, SPOCK1, SPEN, IRF2, CD99, HNRNPU, FXYD3, LDLRAP1, GOLM1, ARL4A, HYOU1, TNC, XAF1, GLG1, FAM50A, ACTB, TARBP1, FABP6, ZNF589, CHD7, CDC42SE1, MDK

Gene list: IDUA
iduronidase, alpha-L-. This gene encodes an enzyme that hydrolyzes the terminal alpha-L-iduronic acid residues of two glycosaminoglycans, dermatan sulfate and heparan sulfate. This hydrolysis is required for the lysosomal degradation of these glycosaminoglycans. Mutations in this gene that result in enzymatic deficiency lead to the autosomal recessive disease mucopolysaccharidosis type I (MPS I). [provided by RefSeq, Jul 2008] (NCBI Entrez Gene Database, 3425)
Link: https://ncbi.nlm.nih.gov/gene/3425
